Silenced gene: MRPS25
Species: Homo sapiens
Database: CM4AI KOLF21J CRISPRi Gene Perturbation Atlas, Harmonizome

Up-regulated genes (247):
ABCA4, ACKR1, ADAM7, ADGRG1, AGBL4, ALPK2, AMER2, ANKLE1, ANKRD33, ANO2, ANO5, ANXA10, APOBEC3D, ARHGAP40, ARHGDIG, ASB17, ATF6B, ATP6V0A2, BAHCC1, BCL2A1, BEAN1, BHLHA9, BHMT, BIN2, BLNK,
BSND, BTLA, C1orf105, C2CD4B, C9orf43, CABCOCO1, CBLN3, CCDC174, CCDC198, CCDC57, CCNA1, CD209, CD27, CDCP2, CFAP107, CFAP119, CFAP157, CFAP54, CHRD, CIITA, CIMAP2, CLCF1, CLEC4D, CLMB, CLPTM1L,
CNGB3, CSF1R, CTAGE9, CXCL14, DCPS, DDX21, DIRAS2, DNAAF1, DPEP2, DTHD1, DUSP8, E2F2, ECT2L, EFCAB12, EIF1, ELAVL4, EMCN, EMP1, ENTPD8, EVPL, EXOC3L1, FAM131C, FAM151B, FAM43A, FIGNL2,
FIMP1, FLI1, FLII, FNDC7, FOLH1, FOXN4, FSTL3, FTL, GAK, GAPDHS, GC, GCLM, GDPD4, GFRA3, GGT6, GJA1, GJC2, GPR149, GPR20, GPR26, GPR75, GRIN1, GSC, GUCY2F, HAMP,
HES2, HLA-DQA1, HPR, HSD17B1, HSD17B11, HTR1E, HTR6, ICOSLG, IFIT2, IGF2, IRX3, IRX4, ISM2, IZUMO3, IZUMO4, KATNBL1, KCNA2, KISS1, KLHDC1, KLHL31, KLRK1, LBP, LGR6, LIN28B, LOC124900192,
LOC124901449, LRRC70, MAEL, MAGED4B, MAJIN, MAP4K3, MARCOL, MCHR1, METTL8, MIB2, MORC2, MPIG6B, MS4A4A, MUSTN1, MXI1, MYH15, MYH7, MYH7B, MYMK, MYZAP, NACA, NBPF8, NDUFA10, NEURL3, NHLRC1,
NICN1, NKX2-6, NOG, NPAP1, NTRK1, NTSR1, NUDT3, NYX, OAS3, OR10A2, OR2T8, OR51L1, OR52A5, OR56A4, P2RX6, PAM16, PARP10, PCDHA3, PCDHGB1, PEX5L, PGLYRP1, PIK3IP1, PRAM1, PRR18, PRSS21,
PRSS36, PTPRC, PVRIG, QDPR, RAB20, RAB5A, RAPSN, RGPD3, RGS21, RHEX, RHO, RNF14, RNF222, RNF39, RPGRIP1L, RPL12, RPL3, RPL30, RPL39, RPLP2, RPS12, RPS18, RPS2, RPS3A, RUNDC3A,
SCARA5, SCNN1D, SDCBP2, SEZ6L, SH3KBP1, SHISA8, SHMT1, SIRPB1, SLC12A3, SLC26A9, SLC2A1, SLC2A2, SLC46A3, SLC49A3, SLC6A13, SLC6A18, SLCO1C1, SMIM32, SMIM41, SNTN, SPACA5, SPAM1, SPDYE16, SPDYE2B, SPRING1,
STPG1, SUN3, SYBU, TAF10, TAF9B, TASOR2, TNNI1, TNPO3, TNS4, TPPP2, TRPC5OS, TRPM8, TSGA13, TSPAN8, TTYH2, VSX2, XYLT1, ZBED5, ZCCHC12, ZNF525, ZNF566, ZNF90
